Gene list: Bestatin (hydrochloride)_HepG2/C3A
Species: Homo sapiens
Database: Harmonizome dataset Tahoe Therapeutics Tahoe 100M Perturbation Atlas
Description: Bestatin (hydrochloride) perturbation in HepG2/C3A cell line (Tahoe Therapeutics)
Set type: drug perturbation
Association: gene-drug perturbation associations by differential expression of gene following drug perturbation
Measurement: gene expression by RNA-seq

Increased expression (100):
APOB FN1 SERPINA1 IGFBP1 DSPP ITGA2 SERPINA3 ERRFI1 C3 HSP90AB1 SDC4 SERPINE1 GPAM CCL20 PLCB1 SPTBN1 MAP4K4 ABTB3 PEG3 ACSL3 DOCK5 ITGB1 ITGA1 PEG10 RERE
SVIL SFTPA2 PLEC ARHGAP9 HSP90AA1 CFB PABPC1 DHRS2 SOD2 SORL1 DCBLD2 ELL2 LRMDA DDX5 EEF2 MCL1 RAI14 A2M SFPQ NKD1 STAT1 CALR ABCA5 PLAC8 LCOR
CTNND1 DNAH17 ASAP2 FAT1 NPM1 DHRS3 SOS1 ZMIZ1 APLP2 SMAD3 HNRNPA1 OSBPL10 TIMP1 CANX TNFSF14 BCL2L1 FABP1 DNAJC5 TRIM26 IGF1R PCBP2 TF SPSB1 RRBP1 LDHA
NCOA7 DSCAM PTPRN2 MYH9 ACTN4 HLF DOCK4 MAML2 RTN4 HNRNPU WWTR1 UBASH3B B4GALT5 HSP90B1 ROCK2 FAM107B YAP1 ZMYND8 ACSL4 SUPT5H SNTB1 PRKCSH CALM2 SESTD1 DST

Decreased expression (100):
IGF2 APOA2 MT2A RPL37A PLIN2 RPS24 HMGA1 TPT1 GBE1 RPS8 RPL26 NDRG1 DTNA INSIG2 RPS6 TMSB10 PTPRM MDM2 SRGAP1 RPL23 KDM3A RPL9 GNB1 CRIM1 MSI2
RPL12 RPL28 CAMK2N1 JMJD1C HELZ DSTN NEDD4L APOE AKAP12 WDFY2 UBR5 ERO1A RBM39 SMAP1 FHIP1A GMDS SLC41A2 NEDD9 ZFAND3 NUMB GPC3 ATP1B1 SRRM1 UBA6 TRMT11
GRK3 RPL35A BRWD1 GAPDH SIK3 WDR45B TEAD1 RPL37 LMNA RPL27 RPLP2 DDIT4 P4HA1 FBXL17 MARCHF6 RPS14 RPL34 MTHFD1L RPS25 CFDP1 PPP2R5E RPS19 ANKRD1 IGF2BP2 NR6A1
TJP1 RPL36A RAB6A ID2 CHKA NOP58 MAP1B KMT2E MYL12A ABLIM1 MYO6 LRRTM4 FAM162A BMERB1 RPL5 NBAS S100A6 ISG15 LMAN1 PSMA1 SLC11A2 RPS10 SBF2 NGLY1 RPS27
